CPC012 A549 24H-BRD-K72238567-10.0
Homo sapiens, Enrichr library LINCS L1000 Chem Pert

Set type: genes differentially expressed after treatment with a drug or compound
Resource: https://clue.io/

Up-regulated or higher (76):
RALBP1, ZNF148, NOX4, LMO4, PRDM2, EHD2, PBX1, FERMT2, ZFAND5, NOL7, ID4, KEL, COCH, KAT8, DNMT1, PCMT1, ATP6V0A1, TGM5, ARHGAP33, IDH3A, ZNF407, PHC1, PDE4DIP, YRDC, P2RY2,
CYP2R1, RETSAT, NRP1, PTMA, TCP10L3, KCND3, FZD9, ITIH4, HTR5A, ISL1, LAMP2, KIF22, HUS1, KCNJ5, QKI, PMEPA1, PLXNB2, IL22RA1, PRDM9, ID3, CYP1A2, EID1, TMEM106C, ITCH, SEC63,
ARHGAP19, RENBP, HAVCR1, TCF3, PRDM5, UCP3, NPHP4, ESR1, MSX1, LIMK2, PPFIBP2, TAF1D, EPS15, IGF2R, IGFALS, DOCK6, SDC1, MPP3, IFNW1, RTN3, MTMR7, PRPH, PPIA, DCAF11, SFRP1,
DTNA

Down-regulated or lower (120):
- ABCG1 (ATP binding cassette subfamily G member 1)
- ABCG4 (ATP binding cassette subfamily G member 4)
- ADH5 (alcohol dehydrogenase 5 (class III), chi polypeptide)
- ADRA1A (adrenoceptor alpha 1A)
- AGK (acylglycerol kinase)
- ALDOB (aldolase, fructose-bisphosphate B)
- ALX3 (ALX homeobox 3)
- AMACR (alpha-methylacyl-CoA racemase)
- AMZ2 (archaelysin family metallopeptidase 2)
- ANK2 (ankyrin 2)
- ANKRD36BP2 (ankyrin repeat domain 36B pseudogene 2)
- APBB2 (amyloid beta precursor protein binding family B member 2)
- APEH (acylaminoacyl-peptide hydrolase)
- AQP1 (aquaporin 1 (Colton blood group))
- ARHGAP25 (Rho GTPase activating protein 25)
- ARHGAP28 (Rho GTPase activating protein 28)
- ARMH3 (armadillo like helical domain containing 3)
- ARPC2 (actin related protein 2/3 complex subunit 2)
- ASRGL1 (asparaginase and isoaspartyl peptidase 1)
- ATP2C1 (ATPase secretory pathway Ca2+ transporting 1)
- ATP6V1D (ATPase H+ transporting V1 subunit D)
- AUP1 (AUP1 lipid droplet regulating VLDL assembly factor)
- AURKA (aurora kinase A)
- B3GALT1 (beta-1,3-galactosyltransferase 1)
- B4GALT3 (beta-1,4-galactosyltransferase 3)
- BAZ2A (bromodomain adjacent to zinc finger domain 2A)
- BCAT2 (branched chain amino acid transaminase 2)
- BHLHE40 (basic helix-loop-helix family member e40)
- BID (BH3 interacting domain death agonist)
- BNC2 (basonuclin zinc finger protein 2)
- BTC (betacellulin)
- CA12 (carbonic anhydrase 12)
- CABIN1 (calcineurin binding protein 1)
- CACNA1I (calcium voltage-gated channel subunit alpha1 I)
- CACNB1 (calcium voltage-gated channel auxiliary subunit beta 1)
- CACYBP (calcyclin binding protein)
- CARMIL1 (capping protein regulator and myosin 1 linker 1)
- CASKIN2 (CASK interacting protein 2)
- CASP3 (caspase 3)
- CBFB (core-binding factor subunit beta)
- CCL19 (C-C motif chemokine ligand 19)
- CCL5 (C-C motif chemokine ligand 5)
- CD47 (CD47 molecule)
- CD81 (CD81 molecule)
- CD86 (CD86 molecule)
- CEACAM5 (CEA cell adhesion molecule 5)
- CEP85 (centrosomal protein 85)
- CFLAR (CASP8 and FADD like apoptosis regulator)
- CHD3 (chromodomain helicase DNA binding protein 3)
- CHMP6 (charged multivesicular body protein 6)
- CHRNA6 (cholinergic receptor nicotinic alpha 6 subunit)
- CIAO3 (cytosolic iron-sulfur assembly component 3)
- CLN3 (CLN3 lysosomal/endosomal transmembrane protein, battenin)
- CNOT4 (CCR4-NOT transcription complex subunit 4)
- CORO1A (coronin 1A)
- CRB1 (crumbs cell polarity complex component 1)
- CREBL2 (cAMP responsive element binding protein like 2)
- CTNND1 (catenin delta 1)
- CTSF (cathepsin F)
- DAG1 (dystroglycan 1)
- DAXX (death domain associated protein)
- DCP1A (decapping mRNA 1A)
- DDR1 (discoidin domain receptor tyrosine kinase 1)
- DDX19A (DEAD-box helicase 19A)
- DENR (density regulated re-initiation and release factor)
- DSG2 (desmoglein 2)
- DSP (desmoplakin)
- EHD1 (EH domain containing 1)
- EHMT1 (euchromatic histone lysine methyltransferase 1)
- ELK4 (ETS transcription factor ELK4)
- EP300 (EP300 lysine acetyltransferase)
- EPB41L1 (erythrocyte membrane protein band 4.1 like 1)
- ESRRA (estrogen related receptor alpha)
- ESS2 (ess-2 spliceosome associated protein)
- FBLN5 (fibulin 5)
- FDFT1 (farnesyl-diphosphate farnesyltransferase 1)
- FGFR2 (fibroblast growth factor receptor 2)
- GATA3 (GATA binding protein 3)
- GFER (growth factor, augmenter of liver regeneration)
- GFI1B (growth factor independent 1B transcriptional repressor)
- GOLGB1 (golgin B1)
- GRB10 (growth factor receptor bound protein 10)
- GTF2E2 (general transcription factor IIE subunit 2)
- GYS1 (glycogen synthase 1)
- HAND2 (heart and neural crest derivatives expressed 2)
- HEBP1 (heme binding protein 1)
- HEG1 (heart development protein with EGF like domains 1)
- HIKESHI (heat shock protein nuclear import factor hikeshi)
- HLTF (helicase like transcription factor)
- HSPH1 (heat shock protein family H (Hsp110) member 1)
- JADE2 (jade family PHD finger 2)
- JMJD6 (jumonji domain containing 6, arginine demethylase and lysine hydroxylase)
- KCND3 (potassium voltage-gated channel subfamily D member 3)
- LINC00588 (long independently transcribed non-coding RNA 588)
- MAP3K4 (mitogen-activated protein kinase kinase kinase 4)
- MAP4K4 (mitogen-activated protein kinase kinase kinase kinase 4)
- MELK (maternal embryonic leucine zipper kinase)
- METRN (meteorin, glial cell differentiation regulator)
- NALF2 (NALCN channel auxiliary factor 2)
- NGRN (neugrin, neurite outgrowth associated)
- NOC2L (NOC2 like nucleolar associated transcriptional repressor)
- PHGDH (phosphoglycerate dehydrogenase)
- PIN1 (peptidylprolyl cis/trans isomerase, NIMA-interacting 1)
- PTK2B (protein tyrosine kinase 2 beta)
- QTMAN (queuosine-tRNA mannosyltransferase)
- RAC2 (Rac family small GTPase 2)
- RFX5 (regulatory factor X5)
- RPAP1 (RNA polymerase II associated protein 1)
- SESN1 (sestrin 1)
- SGCB (sarcoglycan beta)
- SHB (SH2 domain containing adaptor protein B)
- SLC35F2 (solute carrier family 35 member F2)
- SMNDC1 (survival motor neuron domain containing 1)
- TCEA2 (transcription elongation factor A2)
- TIMP2 (TIMP metallopeptidase inhibitor 2)
- TMEM109 (transmembrane protein 109)
- USP14 (ubiquitin specific peptidase 14)
- ZMIZ1 (zinc finger MIZ-type containing 1)
- ZNF586 (zinc finger protein 586)
- ZNF862 (zinc finger protein 862)
